Gene list: Norepinephrine (hydrochloride)_CHP-212
Species: Homo sapiens
Database: Harmonizome dataset Tahoe Therapeutics Tahoe 100M Perturbation Atlas
Description: Norepinephrine (hydrochloride) perturbation in CHP-212 cell line (Tahoe Therapeutics)
Set type: drug perturbation
Association: gene-drug perturbation associations by differential expression of gene following drug perturbation
Measurement: gene expression by RNA-seq

Increased expression (100):
AKAP12, FMN1, TRIO, CEMIP, TLE4, PDE3A, PSD3, DSCAM, NFAT5, EXT1, GBE1, PLAT, NPM1, ARID4B, MED13, FNDC3B, ITPRID2, SCN9A, LRFN5, MED13L, NALF1, PTPRK, PABPC1, FRMD5, HSP90AB1,
TPT1, RASSF8, NDRG1, CTNNA1, IGF1R, SYT1, ADGRG6, PDE4D, GULP1, MACF1, SMYD3, SLIT2, NAP1L1, SMAD3, DST, MBNL2, TPST1, PITPNC1, NF1, PARD3, TTC3, ZEB1, NPAS2, CCNY, STAT3,
ARIH1, RPL4, PLEKHA5, TANC2, WAC, ACTG1, AKAP13, RBM26, MSI2, TRIB2, CRH, ABL2, ANKRD17, ASH1L, LIMCH1, CTBP2, NAMPT, FAM13A, RPS24, MRTFA, IARS1, ZSWIM6, RPL26, KMT2C, BAZ2B,
MYO6, ENAH, TCF7L2, PPP2R2A, PTK2, HELZ, AFF4, PDE10A, LARGE1, NUCKS1, RERE, ZFC3H1, HMGA2, PJA2, YTHDC1, PRKG1, AHNAK, HNRNPA2B1, NRIP1, ACBD3, RBFOX2, YWHAZ, PPP1R13B, MYO10, BIRC6

Decreased expression (100):
IGF2, GAPDH, MEIS2, HSP90AA1, LSAMP, SLITRK6, HSPA5, RPL23, EGR1, RPS27, P4HB, ANTXR1, IL1RAPL1, RPLP1, POTEF, RPL17-C18orf32, GOLGB1, GATA3, RPS23, ROBO2, KLHL13, FN1, RPS19, TOP2A, N4BP2L2,
GSE1, UBAP2, ADGRB3, SAMD5, MATR3, RPTOR, KCTD16, VCAN, RPS6, PDIA3, RPS5, ZBTB1, RGS5, PDZRN3, ZNF207, PKM, LGALS3BP, TNRC6B, ZFP36L1, TMSB10, SIK3, S100A9, SMAD6, ADAMTS1, NME2,
MMP16, MAP4, KRR1, ATP2B4, EEF2, ANKS1B, PPP1R12A, RPL36, HDLBP, UTY, SUMF1, DCAF7, CNTN4, ERO1A, B2M, ADAMTS2, RPS2, CHLSN, GREM2, TRPS1, IGFBP5, PRPF8, POLR2A, ARL5B, MAGT1,
MEF2D, RPS15, ADGRL3, ATP10D, CACNB2, MAP1B, ADARB1, MKI67, SOX11, CLIC4, ZNF827, SEM1, THSD7A, VIM, DACH2, DDX1, MDM4, COMMD10, CHD9, TMEM87A, LNX1, BBX, RPL35, DENND1B, RPS20
